Gene list: CPC019 MCF7 6H-BRD-K30802967-10.0
Species: Homo sapiens
Database: Enrichr library LINCS L1000 Chem Pert
Set type: genes differentially expressed after treatment with a drug or compound
Resource: https://clue.io/

Up-regulated or higher (71):
SEC23A, MOG, CLCNKB, ASB4, LOC100508797, TAPBPL, KAT7, TIMM9, PMS2P5, TCF20, ENDOU, KRT31, WASHC3, ABL1, BIN3, PPP2R5D, KAZN, RBCK1, PRY, CSK, KIF5B, HMBS, IDH3A, CACYBP, NFE2L2,
GMNN, PRPF18, MELK, RB1, IFT122, P2RY2, MAP3K7, RELB, P2RY13, KHDRBS3, XK, BTBD7, ITGA4, CEP68, RPS6KB1, ABR, CDC20, KCNJ12, KARS1, CCDC181, ENSA, INO80B, OSBPL7, APOC4, KIAA0319,
CA14, PDE3B, PGAM1, ATN1, PYGL, TMEM50A, CALCRL, IFNAR1, AGRN, DPF2, RPP38, HESX1, IL17RC, GRK6, TEX10, ERG, CCHCR1, LILRA6, CTNNAL1, FUBP1, TMEM70

Down-regulated or lower (21):
ABCC6, ADM, ASIC2, BBS4, BIRC3, BMAL1, CASKIN2, CASP3, CLN3, DIMT1, EDA2R, FRZB, KLF3-AS1, OXCT1, PHKA1, PKLR, PPIL2, RPA1, RREB1, USP14, WIPF2
